Gene set: Cimetidine-100 mg/kg in CMC-Rat-Heart-5d
Species: Rattus norvegicus
Database: Enrichr library DrugMatrix
Set type: genes differentially expressed in rat or human cells and tissues after a compound
Resource: https://ntp.niehs.nih.gov/drugmatrix/

Up-regulated or higher (298):
Abra, Acadvl, Ackr3, Acta2, Adamts1, Adgre5, Adora3, Aifm1, Akr1a1, Alas1, Aldh6a1, Anxa1, Anxa2, Anxa5, Ap2m1, Apln, Apobec1, Arf4, Arhgef7, Arl2bp, Atf3, Atp5f1c, Atp5f1d, Atp5mc1, Atp5mf,
Banf1, Bola3, Bst1, Btg2, Casq2, Cav1, Cavin1, Cavin2, Ccl2, Ccl5, Ccn2, Ccng1, Cct2, Cd36, Cd74, Cfl1, Chchd3, Chd4, Chmp5, Chordc1, Ckm, Clu, Cmbl, Cnn3, Col2a1,
Col4a5, Col6a3, Cox5a, Cox7b, Cox8b, Cpt2, Cryab, Csrp3, Ctbs, Ctsd, Cyp51, Decr1, Dennd5a, Depp1, Dlat, Dot1l, Dram2, Dstn, Dus1l, Dusp5, Dusp8, Dync1li2, Edf1, Egr1, Ehd2,
Eif3h, Eif4a1, Eif4g2, Eif5, Enc1, Esam, Etfb, Etnk1, Ets1, Ets2, Ewsr1, Fabp4, Fahd2a, Fam120a, Fam162a, Fermt2, Fgf9, Fgl2, Fh, Fhl1, Fhl2, Fkbp1a, Flna, Fmc1, Fos,
Gask1b, Gatad2b, Gclm, Git2, Gja1, Gripap1, Gspt1, Hadh, Hdac5, Higd2a, Hikeshi, Hmga2, Hsd17b10, Hspa5, Hspa8, Hspb7, Hspb8, Htra3, Icam2, Id1, Id3, Idh3a, Ier2, Ifrd1, Il2rg,
Ilk, Immt, Irf7, Isyna1, Itgb1, Itgb1bp2, Jam2, Jun, Junb, Kdelr1, Khk, Klf4, Pnp, Lama4, Lamb1, Laptm4b, Ldaf1, Ldhal1, Lgals1, Lgals3, Lmcd1, Lmod2, LOC120101643, Lrpprc, Lsp1,
Ltbp4, Lyz2, Mag, Map2k5, Map3k12, Mavs, Mbd3, Mcrip2, Mdh1, Mfn1, Mgp, Mif, Mrpl18, Mrps15, Mrps28, Mtx2, Myadm, Mybpc3, Myh9, Myl3, Napg, Ndel1, Ndufa10l1, Ndufb10, Ndufs2,
Ndufs7, Ndufv2, Nedd4, Nisch, Nit2, Nnt, Npm1, Npy, Nrbp2, Nrep, Nudt3, Nudt4, Odc1, Ogt, Oxr1, Pcsk7, Pdk4, Pdlim1, Pdlim3, Pecam1, Per1, Phlda1, Plat, Postn, Ppm1a,
Ppp1ca, Ppp2ca, Prcc, Prdx1, Prph, Prpsap2, Psmb4, Psmc4, Psmd11, Psmd2, Ptp4a3, Pxdn, Rack1, Rangrf, Rassf1, Rd3l, Retsat, Rexo2, RGD1561181, Rgs2, Rgs5, Rhoc, Rnaset2, Rnf10, Rnpep,
Rpl10, Rpl10a, Rpl29, Rpl32, Rpl39, Rps11, Rps15, Rps17, Rps3a, Rps6, Rps7-ps20, Rrad, RT1-Da, RT1-DMb, Rtl8a, Samm50, Sdhb, Septin2, Sft2d1, Shank3, Sik1, Slc16a1, Slc25a3, Slc25a4, Slc35f5,
Slc38a2, Slc4a1ap, Smim7, Snrpb, Sod2, Sparc, Sparcl1, Srrm2, Srsf5, Stmn1, Stx7, Suclg1, Sult1c2a, Tagln2, Tbc1d22b, Tcp1, Tfrc, Tgoln2, Timm8a1, Timp2, Tmem65, Tmod1, Tnfrsf12a, Tnni3, Tomm20,
Tpm1, Tpm4, Tppp3, Tpt1, Trim63, Tsc22d1, Tuba1b, Txnip, Uba3, Uqcrc2, Uqcrh, Vangl1, Vegfa, Vim, Vwf, Wdr83os, Xirp1, Ybx1, Ywhae, Ywhah, Zfp36, Zfp36l1, Zfp638

Down-regulated or lower (302):
Acaa2 Acadl Acadm Acads Acta1 Actn2 Acvrl1 Adamtsl4 Adprhl1 Ahdc1 Akr1b1 Alas2 Alkbh3 Anapc2 Anp32e Ap1s2 Apoe Apoo Araf Arf5 Arhgap21 Arl6ip5 Asic3 Atp1b1 Atp5f1a
Atp5mc2 Atp5mc3 Atp5pb Atp5po Atp6v1c1 Azi2 Babam2 Bckdhb Bckdk Bri3 Bsg Btbd1 Bzw2 C18h18orf32 Ca14 Capn15 Casq1 Cavin3 Cbr4 Cbx6 Ccdc141 Ccnd2 Cdc42 Cdc5l Chst10
Ciapin1 Clic2 Clns1a Clpx Cnot8 Coa5 Copa Cops6 Coq7 Coq9 Cox14 Cpne3 Cpt1b Crat Cs Ctbp1 Ctsf Cul3 Cxxc5 Cycs Dcn Dcxr Ddi2 Ddx6 Dffa
Dhrs11 Dlc1 Dnajb6 Doc2g Dock9 Dsp Dusp3 Dusp7 Eef1b2 Efr3a Ehd4 Eif5b-ps1 Eln Ephx2 Faap24 Fbxo9 Fth1 Fundc1 Gbe1 Ghdc Glod5 Gpc1 Gpcpd1 H1f0 Hand1
Hectd1 Hibadh Hltf Hnrnpk Hprt1 Hrc Hrg Hspb6 Hspe1 Ibsp Ikzf5 Ipo13 Isoc2b Ivd Ivns1abp Jtb Jup Kansl2 Kansl3 Kcna2 Kcnt1 Kgd4 Kiaa1191 Klf9 Kmt2b
Kmt5a Lage3 Ldb3 Ldhb Ldhd Lias Lig4 Lman1 LOC100125365 LOC685548 LOC690109 Macrod1 Man1c1 Marchf6 Mat2b Mdh2 Med1 Mgat3 Micos10 Miga2 Mims1 Mlip Mpc1 Mrfap1 Mrpl16
Mrpl28 Mrpl41 Mrpl45 Mrps16 Mrps24 Mrps7 Mtch2 Mterf4 Myadml2 Mylk3 Napa Ndrg4 Ndufa3 Ndufa5 Ndufaf8 Ndufb5 Ndufb7 Ndufb8 Nfib Nme2 Nptxr Nsa2 Ntmt1 Obscn Optn
Otud4 Pabir1 Pacc1 Pacsin2 Palm2akap2 Papola Pde4dip Pdia3 Pdk2 Pecr Penk Perp Pfdn1 Pfdn5 Pgam1 Pgap6 Pgk1 Phb2 Phospho1 Pklr Plaa Plekhf1 Plpbp Plpp3 Pnpla2
Poglut3 Popdc2 Ppargc1a Ppif Ppp1r14c Ppp3ca Prdx2 Psma2 Psma5 Psma6 Psmb7 Psmc1 Psmd4 Psme1 Psme4 Psmg1 Ptgis Ptgr1 Ptgr2 Ptpn11 Pts Pxmp4 Rab5if Rac1 Rbis
Rbm25l1 RGD1564906 Rhot1 Rmi1 Rnase4 Rnf7 Rpl12 Rpl23 Rpl6 Rpp14 Rps19 Rrp7a S100a1 S100a16 Sar1b Scn4a Sdcbp Selenof Selenop Selenow Sema6a Sert1 Sesn1 Sh3bgr Slain2
Slc48a1 Sln Smpd1 Snrnp27 Snw1 Snx33 Sorbs1 Sorbs2 Spop Sptbn1 Stt3b Swi5 Tcea3 Tcf4 Thada Timm23 Tle5 Tmem147 Tmem14c Tmem204 Tmem256 Tmem38a Tmem69 Tns1 Tor1aip1
Tpd52l1 Tpm2 Tspan3 Ube2b Ube2f Ube2j2 Ube2z Ubl3 Ubxn6 Urod Use1 Usf2 Usp5 Vamp5 Vdac2 Vdac3 Vegfb Vtn Wbp2 Wipf3 Xpo7 Ybx3 Zbtb7a Zeb1 Zfp330
Zfx Znrf1
